metformin-61
Homo sapiens, Enrichr library Old CMAP

Set type: genes differentially expressed after treatment with a drug or compound
Resource: http://www.broadinstitute.org/cmap/

Up-regulated or higher (100):
HCG2P7 SHFL LOC100133109 SERHL2 AVL9 TMCO6 TET3 TRAM2 ASIP TBL1X EEF1D AKR7A3 TGFA PRAF2 ACVRL1 SEZ6L UQCC1 DCLRE1A SOX4 METTL25B PLCD1 MPV17 SLC23A2 PLCG1 KRT85
KIF5A RSPH6A NCR2 MYO9B EPHB1 RPL14 MT1HL1 SON NDN TCEA2 RMND5B RRP7A ZFHX2 FZR1 EIF5A ATF7IP2 B4GALT1 HTR6 RPL37A ARPC4 BMP6 MYT1 BIRC5 TUBA3C ERCC4
BTN2A3P PARD3 GAS7 HMOX2 WNT2 RPL27A RPLP2 RPS11 TRD ADAMTS13 THTPA DLEC1 PCDH1 DND1 KCNN1 PPCS TMEM161A TRIO CIZ1 NDRG3 FAM86C1P RPL38 MYL10 OLFM1 ASIC1
NOX5 CCDC71 ATP2A3 KLK1 YLPM1 CD6 TLE1 MXRA7 SASH1 FOXO1 USP2 ASCC2 DIO2 GRIP2 GRK5 KCNB2 YIPF2 BBLN PEX26 SERPINB10 ATOX1 CHAF1A DNAJB6 HIF1AN RHOQ

Down-regulated or lower (100):
- SELENOF
- A4GNT (alpha-1,4-N-acetylglucosaminyltransferase)
- ABHD18 (abhydrolase domain containing 18)
- ARB2A (ARB2 cotranscriptional regulator A)
- ARPIN (actin related protein 2/3 complex inhibitor)
- ARR3 (arrestin 3)
- ATXN8OS (ATXN8 opposite strand lncRNA)
- B4GALNT1 (beta-1,4-N-acetyl-galactosaminyltransferase 1)
- BIN3 (bridging integrator 3)
- BNC2 (basonuclin zinc finger protein 2)
- C1orf54 (chromosome 1 open reading frame 54)
- C2 (complement C2)
- C2CD2 (C2 calcium dependent domain containing 2)
- C2CD5 (C2 calcium dependent domain containing 5)
- CD53 (CD53 molecule)
- CD8A (CD8 subunit alpha)
- CHFR (checkpoint with forkhead and ring finger domains)
- CHGB (chromogranin B)
- CHRNA9 (cholinergic receptor nicotinic alpha 9 subunit)
- COQ4 (coenzyme Q4)
- CRYAA (crystallin alpha A)
- CUBN (cubilin)
- DISC1 (DISC1 scaffold protein)
- DUSP22 (dual specificity phosphatase 22)
- EDN2 (endothelin 2)
- EGLN3 (egl-9 family hypoxia inducible factor 3)
- ERCC3 (ERCC excision repair 3, TFIIH core complex helicase subunit)
- ERN2 (endoplasmic reticulum to nucleus signaling 2)
- ESF1 (ESF1 nucleolar pre-rRNA processing protein)
- FCN3 (ficolin 3)
- FGF22 (fibroblast growth factor 22)
- FSD1 (fibronectin type III and SPRY domain containing 1)
- GAB2 (GRB2 associated binding protein 2)
- GDF3 (growth differentiation factor 3)
- GK2 (glycerol kinase 2)
- GPA33 (glycoprotein A33)
- GPX2 (glutathione peroxidase 2)
- GRIA4 (glutamate ionotropic receptor AMPA type subunit 4)
- H3C8 (H3 clustered histone 8)
- HINFP (histone H4 transcription factor)
- HMGN3 (high mobility group nucleosomal binding domain 3)
- HOXC10 (homeobox C10)
- IGKV1D-13 (immunoglobulin kappa variable 1D-13)
- IGSF1 (immunoglobulin superfamily member 1)
- IREB2 (iron responsive element binding protein 2)
- KIFC1 (kinesin family member C1)
- KIR2DL5A (killer cell immunoglobulin like receptor, two Ig domains and long cytoplasmic tail 5A)
- LCP1 (lymphocyte cytosolic protein 1)
- LOC100291367
- LOC728498
- LRRC20 (leucine rich repeat containing 20)
- LZTS3 (leucine zipper tumor suppressor family member 3)
- MANBA (mannosidase beta)
- MEFV (MEFV innate immunity regulator, pyrin)
- MNMIP1 (manchette microtubule inner protein 1)
- NDUFA7 (NADH:ubiquinone oxidoreductase subunit A7)
- NMNAT2 (nicotinamide nucleotide adenylyltransferase 2)
- NOTCH4 (notch receptor 4)
- NPFFR1 (neuropeptide FF receptor 1)
- NRSN2 (neurensin 2)
- NUCB2 (nucleobindin 2)
- OAS3 (2'-5'-oligoadenylate synthetase 3)
- PAF1 (PAF1 component of Paf1/RNA polymerase II complex)
- PAN2 (poly(A) specific ribonuclease subunit PAN2)
- PARP16 (poly(ADP-ribose) polymerase family member 16)
- PCYOX1 (prenylcysteine oxidase 1)
- PDZD7 (PDZ domain containing 7)
- PLD3 (phospholipase D family member 3)
- PLEKHA1 (pleckstrin homology domain containing A1)
- POLD4 (DNA polymerase delta 4, accessory subunit)
- PRL (prolactin)
- PRMT3 (protein arginine methyltransferase 3)
- PRODH (proline dehydrogenase 1)
- PRSS2 (serine protease 2)
- PRY (PTPN13 like Y-linked)
- PXDC1 (PX domain containing 1)
- RGSL1 (regulator of G protein signaling like 1)
- RTL10 (retrotransposon Gag like 10)
- RXRG (retinoid X receptor gamma)
- S100PBP (S100P binding protein)
- SETD1A (SET domain containing 1A, histone lysine methyltransferase)
- SIRT7 (sirtuin 7)
- SLC28A3 (solute carrier family 28 member 3)
- SLC2A6 (solute carrier family 2 member 6)
- SNX17 (sorting nexin 17)
- SOX21 (SRY-box transcription factor 21)
- STAP2 (signal transducing adaptor family member 2)
- SYNDIG1 (synapse differentiation inducing 1)
- TGFB1I1 (transforming growth factor beta 1 induced transcript 1)
- TMEM184B (transmembrane protein 184B)
- TRAC (T cell receptor alpha constant)
- TSPAN5 (tetraspanin 5)
- TTC4 (tetratricopeptide repeat domain 4)
- VIM (vimentin)
- VPS9D1 (VPS9 domain containing 1)
- WDR19 (WD repeat domain 19)
- XAB2 (XPA binding protein 2)
- YEATS2 (YEATS domain containing 2)
- ZNF516 (zinc finger protein 516)
- ZNF669 (zinc finger protein 669)
